Set: clozapine mus musculus gpl339 gds2531 chdir
Species: Mus musculus
Database: Enrichr library Drug Perturbations from GEO 2014
Study: GDS2531
Set type: genes differentially expressed after treatment with a drug or compound
Resource: http://www.ncbi.nlm.nih.gov/geo/

Up-regulated or higher (106):
Ip6k1 Cd320 Prps1l3 Cabp7 DXErtd242e Crkl Akr1b1 1426061_X_AT Sod2 Otub1 Sdc4 Myef2 Ypel1 Zfp146 Rpf2 Dscam Ltap1 Hdlbp Ago2 Frmd4b Chpt1 Adarb1 Chic1 Gpr88 BC019134
Apc Retreg3 LOC100505062 H4c17 Adar Mef2a Mtf2 Me2 Smc1a Kcnq2 Eif4e Pank3 Zc3h11a Agl Wasf3 Nfat5 Stard4 Actb Xrcc4 Foxred1 Rbbp4 Bmal1 Bltp2 Ube3a Oip5os1
Bmpr2 Rbm5 Atrx Ntrk2 Reep1 Ttyh2 Gadd45b Snw1 Orc4 Pdxk BF580235 Cds2 Resf1 Elp1 Klf2 Sppl2a Copg2os2 Ehbp1l1 Btg2 Csnk1e Gstm7 Syncrip Inpp4a Amotl2 Gnb1
Polr3a Map4k4 BF607489 Dlg4 Malat1 Gm7536 Kcnj9 R75193 Npcd Hspa4 Pitpnc1 Enc1 Sesn1 Dtymk Gmppa Jkamp Uhmk1 C1qb F3 Cnot2 Slc12a5 Fzd3 Fgfr3 Tom1l2 Spock2
Rab22a Eif4g1 Mbtps1 Gatad1 Wdr33 Ssr1

Down-regulated or lower (66):
- 2810043O03Rik (RIKEN cDNA 2810043O03 gene)
- Abca1 (ATP-binding cassette, sub-family A member 1)
- Ahi1 (Abelson helper integration site 1)
- Alas2 (aminolevulinic acid synthase 2, erythroid)
- Ap3s2 (adaptor-related protein complex 3, sigma 2 subunit)
- Apc2 (APC regulator of WNT signaling pathway 2)
- Arf5 (ARF GTPase 5)
- Avp (arginine vasopressin)
- BC021831
- Bcl2l11 (BCL2 like 11)
- Brd4 (bromodomain containing 4)
- Cacna2d1 (calcium channel, voltage-dependent, alpha2/delta subunit 1)
- Cdk5r1 (cyclin dependent kinase 5, regulatory subunit 1)
- Celf2 (CUGBP, Elav-like family member 2)
- Crim1 (cysteine rich transmembrane BMP regulator 1)
- Dbp (D site albumin promoter binding protein)
- Dclk1 (doublecortin-like kinase 1)
- Dcx (doublecortin)
- Deptor (DEP domain containing MTOR-interacting protein)
- Efemp2 (epidermal growth factor-containing fibulin-like extracellular matrix protein 2)
- Erdr1x (erythroid differentiation regulator 1 x)
- Foxp1 (forkhead box P1)
- Gna12 (guanine nucleotide binding protein, alpha 12)
- Gna13 (guanine nucleotide binding protein, alpha 13)
- Gngt1 (guanine nucleotide binding protein (G protein), gamma transducing activity polypeptide 1)
- Gucy1a1 (guanylate cyclase 1, soluble, alpha 1)
- H2-T24 (histocompatibility 2, T region locus 24)
- Hes1 (hes family bHLH transcription factor 1)
- Ifngr2 (interferon gamma receptor 2)
- Kcna2 (potassium voltage-gated channel, shaker-related subfamily, member 2)
- Kif5c (kinesin family member 5C)
- Kmt2a (lysine (K)-specific methyltransferase 2A)
- Kpna3 (karyopherin subunit alpha 3)
- Lamb2 (laminin, beta 2)
- Lamc1 (laminin, gamma 1)
- LOC100504128
- Mapre3 (microtubule-associated protein, RP/EB family, member 3)
- Maz (MYC-associated zinc finger protein (purine-binding transcription factor))
- Nr1d1 (nuclear receptor subfamily 1, group D, member 1)
- Nr1d2 (nuclear receptor subfamily 1, group D, member 2)
- Nr2c2 (nuclear receptor subfamily 2, group C, member 2)
- Omp (olfactory marker protein)
- Per1 (period circadian clock 1)
- Polr3e (polymerase (RNA) III (DNA directed) polypeptide E)
- Pkd1 (polycystin 1, transient receptor potential channel interacting)
- Psme3 (proteaseome (prosome, macropain) activator subunit 3 (PA28 gamma, Ki))
- Pxn (paxillin)
- Rnf167 (ring finger protein 167)
- Rnu7 (U7 small nuclear RNA)
- Rps21 (ribosomal protein S21)
- S100a8 (S100 calcium binding protein A8 (calgranulin A))
- S100a9 (S100 calcium binding protein A9 (calgranulin B))
- Slc4a2 (solute carrier family 4 (anion exchanger), member 2)
- Slc6a6 (solute carrier family 6 (neurotransmitter transporter, taurine), member 6)
- Smad3 (SMAD family member 3)
- Src (src proto-oncogene, non-receptor tyrosine kinase)
- Tbl1x (transducin beta like 1 X-linked)
- Tcerg1 (transcription elongation regulator 1 (CA150))
- Tent5c (terminal nucleotidyltransferase 5C)
- Tmem267 (transmembrane protein 267)
- Tnrc6c (trinucleotide repeat containing 6c)
- Tpm3 (tropomyosin 3, gamma)
- Trim8 (tripartite motif-containing 8)
- Usp22 (ubiquitin specific peptidase 22)
- Wdr1 (WD repeat domain 1)
- Zcchc14 (zinc finger, CCHC domain containing 14)
